Organism: Homo sapiens
Source: Harmonizome dataset GEO Signatures of Differentially Expressed Genes for Kinase Perturbations
Set type: kinase perturbation
Association: gene-kinase associations by differential expression of gene following perturbation of kinase
Measurement: gene expression by microarray

Increased expression (300):
BIRC5, SEZ6L2, H2AC19, CIB1, TMEM230, ALDH2, KAZALD1, HLA-E, SELENOF, C16orf95, CDK5, TSPAN3, MAPK1IP1L, EVA1B, CRK, SMYD2, WDR1, POMGNT1, LXN, ANTKMT, UBXN1, SLC22A23, LINC00482, LOC100505938, IFITM2,
PSMB8, THG1L, GPBP1, CYRIB, SPIN2B, PSMA1, SKAP1, ZNF219, GSTK1, MAGEA12, ARL1, SCAND1, RNF26, MAOA, RAC2, LSM3, VPS51, ZDHHC7, ILRUN, WIPI1, FHL2, SHISA4, SFT2D1, KRTCAP2, TOMM20,
HLA-J, ZNF746, LAMP2, GPC1, TLR8, NCKAP5L, PUS3, FBRSL1, DOCK1, KIFAP3, TMEM53, FBXO33, TMEM54, MRPL53, FANCE, SARS2, RELL2, SPSB2, PJA1, GPD1, FBXL19, PCED1B, TALDO1, ERBB2, MAPKAP1,
COL16A1, RPL34, FYTTD1, TEAD3, TP53I11, TCEAL8, ECHDC2, AKR1C3, NPEPL1, TBP, SEL1L3, ZG16B, RAP1GDS1, ERCC5, AURKAIP1, PPP1CC, ISOC1, YPEL5, ACOT4, SLC33A2, VARS2, ZBTB45, DCTN3, MAP2K4, CDK2AP1,
MAGEA6, CHCHD5, THAP3, SULT1A1, IFI27L2, RCHY1, SULT1A2, COA4, NDUFA3, NUDT22, PIGF, SH3GL1, ZNF821, D2HGDH, ERCC1, HLA-B, TPBG, NDUFA13, ATP5F1E, TFPT, HIGD2A, HLA-F, TOB2P1, PRSS2, TMEM175,
DNASE1L1, TMPRSS13, MICALL2, CRADD, SMIM7, KAT5, RGL2, RPTOR, ADCK5, NUDT1, HLA-DMA, SGSM3, C19orf73, ST6GALNAC6, EPS8L2, NTN4, OCIAD2, ZHX1, CAPNS1, BBLN, IARS2, ZFAT, CACNG4, ELOB, CCNL2,
FCER1G, OVCA2, IKBKG, PCDHGA8, TNFRSF14, GOPC, MRPS18A, TUSC2, TBC1D10B, CYTH1, ELAC1, RHOD, PIP5K1C, SPATA20, UNC45A, DPM3, LRWD1, RAB18, SH3BP2, LOC644189, ENTREP3, STOML1, ZFPM1, FIBP, STK11IP,
CSTF3, CHMP4A, CTSD, PSMD14, BCAS1, RDH11, GHDC, VEGFB, DHRS7, APOE, SUCO, SPSB3, HIF1A, OTUB1, MAP3K6, ERGIC3, C19orf25, POR, SMIM15, SCYL1, TSC22D4, SCAF1, HOXB13, SMIM19, CCDC107,
CACNB3, PNKP, DHRS11, TLCD5, SNAPIN, SKIC2, PLS3, HLA-C, SMAP1, GLCCI1, AHRR, LAMTOR2, SLC67A1, WSB1, CASP3, ICAM2, GP9, ZNF575, BANF1, CLN3, PPIL3, RPL13, BTBD1, IFRD2, ZNF469,
CCDC102A, MDK, S100A10, DAD1, MAP1S, PPP1R35, PXDC1, MICAL1, PXMP4, ADAT1, PRDX5, SLC44A4, AQP3, ABCB6, CD79A, WDR11, PARD6A, ARL6IP4, LGALS3BP, NRBF2, MVP, SULT1A4, WDR18, TMEM238, ZFAND6,
ITFG1, ZNF444, OPA3, AAAS, TMEM129, PTPN6, GOLGA8IP, GBA1, TRPM5, ZNF579, NUBP1, PYGO2, SS18L1, ROBO3, CFL1P1, TNFRSF25, ELMO3, RHBDD3, SERGEF, MRPL27, UBE2V1, RNF14, MSRB1, CFAP119, PIP4P2,
MED15, IL4R, SPAG7, CHCHD1, PARD3, LEPROTL1, OGDH, RNF19A, ANAPC5, HLA-H, TMEM9B, SUSD3, CSRP1, HDLBP, RABL6, FBXL15, MTIF3, ANKRD46, PARVA, ARHGAP1, SMIM22, LOC400684, SERPINE2, DEF8, GLA

Decreased expression (300):
RPL28, FABP5, NOLC1, AUNIP, REPIN1, POLE4, TTC27, NOP56, MED30, UTP4, CHCHD4, EXOSC1, GTPBP3, DONSON, PUSL1, H3C2, KPNB1, SREBF2, PABIR2, VEGFA, OXSR1, NARF, LIMK2, CDK8, SLC25A19,
THOC3, CNOT10, TPD52L2, PKMYT1, RAD54L, TAMM41, EIF4A3, MZT1, STX10, FLVCR1, CHEK1, PCNA, H1-4, PAPOLA, TRIM29, AGPAT5, TMEM201, AK2, ALYREF, PARP2, CHML, PPA1, TESC, PPIA, BUD31,
CHORDC1, PYROXD1, CCN1, NOL7, CMC2, MRPL47, ASMTL, ENO1, VRK2, ZCCHC10, PTTG2, UBE2S, AK4, MTHFS, CDC45, C1QBP, CBX8, GGA2, LARP1B, PSMF1, GTF2A2, GCSHP3, TPM3, FUNDC2P2, RNASEH2B,
CENPW, AATF, GLRX, CHEK2, CENPN, WRN, EIF3K, SNRNP70, KIF15, CDV3, SKP2, MKNK1, RXRA, ITGB3BP, METTL1, ZWILCH, AK6, MRPL42, GAS2, MRPL52, C2CD2L, SNRPF, DTYMK, XRCC5, COPS8,
CENPE, PBK, LINC00691, TACC3, RSL1D1, NAE1, KBTBD2, GLRX5, LEAP2, NOC3L, CCDC50, TGFBRAP1, SMPD4, HAUS1, MAP6D1, NUP155, RTN3, FAM86B2, FAM86FP, TMEM39A, UBE2D2, CENPA, H4C5, KNSTRN, F2,
SPRYD7, DNAJB9, ING5, LRRC75B, AGO2, JAGN1, BARD1, HAUS7, YWHAH, ZNF324, FGFR1OP2, FAM86EP, HMCES, COX5A, TMEM97, C18ORF21, HSPA4, SRSF11, GMNN, ALDH1A1, LOC100133920, NARS2, SELENOK, CHAF1A, HYPK,
ARHGAP11A, REXO2, DDX39B, ATRIP, WDR3, TPM4, TTC4, PUM3, BUB1B, TSN, NOPCHAP1, TOR1AIP1, DHODH, EZR, POLR2E, LYAR, EAF2, ZPR1, TIMM10, PRPS1L1, IQCB1, PIK3C3, GRPEL2, ZDHHC16, TOB2,
PPARA, PPM1G, ZNF271P, RPS27, PPP4R2, SDHD, MYO5B, CENPO, NASP, SUPV3L1, BTF3P11, ZSCAN20, DNAJA3, KIFC1, CLNS1A, CCNA2, PC, GPT2, MUC8, MIX23, PLSCR1, MED27, WDR75, SLC25A32, MRPL14,
MRPL12, MTREX, SMC3, CDK5RAP1, DHRS4, POC1B, PTMA, ANAPC10, NSA2, SUCLG1, PUS1, VDAC3, SRXN1, SMU1, AP3S1, RPS27L, GZMM, WDR77, POLG2, AIRIM, TNPO1, PIK3CA, UBE2F, NUP133, KIF2A,
SLC29A1, ACOT7, PEAR1, PREB, NPM1, DDX54, C1orf74, PRPF18, NXT1, CEP20, KARS1, SDHB, TMEM14B, TBC1D4, NOAZFP, FANCC, UBE2B, MRPL17, MRPL19, MRPL22, MCM3, LAPTM4B, RPAP3, BOP1, SPATS2L,
GNL2, CCDC59, SPOP, CDR2L, ALG10, NUF2, TK1, CWC27, POLR1E, RABGEF1, CEP85, COL11A2, TOR1B, SKA2, H1-3, ARHGEF26, SNRPD1, SPC25, TXNDC17, C4BPA, MED10, LPCAT3, PRPF38B, MYLIP, UBE2T,
TPI1P2, RPS2, PPRC1, MRPL2, BIN1, PDS5B, MYBBP1A, TPP2, GABPB1, EXOSC7, ZCCHC14, SMC4, CTSC, PPP1R8, ASPM, NOP2, MOCOS, CTDP1, PUM2, FKBP1A, RCC1, MAP3K14, ING2, SLC25A41, PIMREG

Set: CDK8_knockdown_128_GSE30815
Study: GSE30815
Link: http://www.ncbi.nlm.nih.gov/geo/query/acc.cgi?acc=GSE30815
